# Simultaneous Implicates Gwas Causal GSE138767 1

Organism: Homo sapiens
Source: Enrichr library RNAseq Automatic GEO Signatures Human
Set type: genes differentially expressed between conditions of a GEO RNA-seq study

Up-regulated or higher (250):
ABCF1 AC024937.6 ACO1 ACP2 ADIPOR2 ADO ADORA2A AGO2 AHI1 AIM2 ALKBH1 ARB2BP ATAT1 ATG101 ATP6V1B2 ATP6V1C1 B3GALT6 BCL2A1 BCOR BCORL1 BTF3L4P2 BTLA BUD13 C14orf119 C19orf25
CCDC47 CCL4 CCL4L2 CCNB1IP1P1 CCNI2 CD109 CD200 CD40LG CD58 CHRNA10 CHTF8 CISH CLCN3 CLEC2D COPB2 COQ9 CREM CSF1 CSRNP2 CTAGE7P CTHRC1 CTLA4 CWC22 CYB5D1 DAXX
DCUN1D3 DENND2D DHRS7B DOT1L DUSP2 DYRK3 EGR2 EGR3 EIF4A3 EMC1 EPAS1 ERRFI1 EZH2 FAM222A FASLG FBXO30 FMNL2 FOSL1 FRMD6 GBF1 GCH1 GLS GNL2 GPR171 GRAMD4
GRWD1 GSDME GTF2H1 HGS HIF1AN HMGCS1 HOMER1 HPS5 HS6ST1 HSPH1 ICOS IFNG IL17A IL21R IL4I1 INIP IPMK IRF4 ISG20L2 JAM3 JPT2 KBTBD8 KCNIP4 KHDC4 KLC2
KLHL18 KRT8P12 L3MBTL2 LDLR LINC02693 LPIN2 LPXN LYSET MAFG MANBAL MAP2K3 MAT2A MEGF11 METTL2B MMACHC MPZL3 MRPL50 MSANTD2 MSANTD4 MTG2 MTHFSD MVK MYC MYO1C NAB2
NECTIN1 NEMP1 NFE2L3 NFKB1 NFKB2 NFKBID NOC3L NQO2 NR4A3 OSTCP8 PAFAH1B1 PAK4 PCNX4 PDCD1 PDCD6 PDXK PDZK1 PFKFB2 PFKFB3 PHF6 PHLDA1 PHRF1 PIGV PISD PLCE1
PMM2 POGLUT1 POLG POLH POLR1C PPFIA1 PPP2CB PPRC1 PRDM11 PRKCI PTRH2 PYCR3 RAB35 RALA RBM12B RGS3 RIOK1 RP11-133N21.7 RP11-46A10.8 RP11-74D7.1 RP4-682C21.2 RRH RRP12 S100A11 SACK1G
SCYL3 SECTM1 SEPTIN11 SERPINB9 SH2D2A SLA SLC1A5 SLC25A19 SLC25A32 SLC25A44 SLC26A1 SLC26A2 SLC30A5 SLC35A5 SLC5A3 SLC71A2 SLC7A5 SLCO4A1 SNX33 SPAG5 SPRED2 SPRY1 SPSB1 SRCAP STAT6
STX6 TAPBPL TAS2R3 TGIF2 TMEM184C TMEM43 TNF TNFRSF12A TNFSF14 TOLLIP TOP1 TOR1B TP53BP1 TP53RK TRAF1 TRAF3 TRAPPC6B TRMT13 TRMT6 TSACC TTC9C TTPAL TUB TUBB4B TULP3
UBE3B UBR1 UQCC4 USP37 USP54 UTP11 VDAC1P11 VMP1 YIPF6 ZBED8L ZC3H8 ZDHHC23 ZFHX2 ZFP69B ZNF132 ZNF146 ZNF175 ZNF189 ZNF195 ZNF473 ZNF547 ZNF594 ZNF646 ZNF79 ZSWIM3

Down-regulated or lower (250):
ABHD14B AC002400.1 AC011933.2 AC092155.1 ACSL6 ADPRM AK5 AMIGO1 ANKRA2 ANKRD49 ANO8 ARB2A ARG1 ARHGEF6 ARIH2OS ARRB2 ARSA ASB14 ATF7IP2 ATP6AP2 ATXN7L3B BAHCC1 BBS9 BEX4 BIN2
C11orf21 C1QTNF3 CAMLG CCDC146 CCDC50 CCNG1 CCR10 CD79A CDC42P5 CDKN2C CHRM4 CHRND CITED4 CLEC11A CMC4 CORO2A COX6B1P5 CPQ CRB2 CRTAP CRYL1 CTBS CTC-575D19.1 CTSF CYP2F1
CYP2T1P DENND2B DIAPH2 DNAJB8 DRC2 DUTP2 EAPP EDA EEF1A1P12 EIF4A2 EIF4E3 EPB42 EPHX2 FBXL17 FBXL5 FHL1 FOXN3 FRG1FP FSCN3 FTH1P24 GABBR1 GCOM1 GMFG GNAQ GOLGA6L10
GOLGA7 GOLGA7B GP1BA GP5 GPR160 GPRASP2 GSAP GSTK1 GZF1 GZMM H1-3 H2AC13 H2AC15 H2AC16 H2AC21 H2AC6 H2AC7 H2AC8 H2AC9P H2BC10 H2BC15 H2BC3 H2BC5 H2BC6 H2BC7
H2BC8 H3C1 H3C10 H3C11 H3C4 H4C2 H4C6 HACD4 HEBP2 HGD HLA-DMA HLA-DMB HSBP1L1 HTR7P1 ID1 ID3 IGHA1 IGHA2 IGHG1 IGLC1 IGLC3 IGLV2-14 IGSF9 ITGA2B JCHAIN
KCNH2 KCNJ9 KCNQ1 KLRF1 LHPP LMO2 LMOD2 LSM14A LTB4R LYRM9 MAGEE1 MAGOH2P MAP2K6 MBD5 MBOAT4 MCUB MDK MFSD1P1 MIMS2 MMD MMP11 MMP28 MSL1 MSRA MTATP8P2
MTCYBP3 MTND6P18 NBEA NPIPA3 NXPE3 OGFRL1 OSBPL10 PCMTD2 PDE9A PGRMC2 PHC1 PHF7 PIGHP1 PLEKHB1 PPP3CC PTEN PYCARD PYROXD2 R3HDM2 RANBP6 RAVER2 RBBP6 RBL2 RCSD1 RECK
REM2 RETREG2 RHEBP2 RHOB RNF7 RP1-34B20.21 RP11-1415C14.3 RP11-167N4.4 RP11-20O24.4 RP11-225N10.3 RP11-23J18.1 RP11-255H23.2 RP11-259G18.1 RP11-2H8.4 RP11-384B12.2 RP11-430C7.2 RP11-477E3.2 RP11-511P7.4 RP11-613C6.4 RP11-863K10.4 RP11-927P21.5 RP4-583P15.14 RPL32P29 RPL7P32 RPS10P16
RPSAP18 S100A4 SALL2 SAMD12 SERTAD2 SH3BGRL SH3D19 SKAP1 SKOR1 SKP1 SLC1A2 SLC25A28 SLC2A4RG SLC66A1 SMPD4P1 SNX21 SNX29 SOX4 STX16 SUSD3 SVBP SYCE1L TAFA1 TAGLN2P1 TENM1
TESK2 TGM4 TMEM198B TMEM242 TMIGD2 TPRG1L TRAPPC13 TRAPPC6A TSPAN18 TSTD3P TTBK2 TTC32 TULP2 U91328.2 UBQLN2 UMODL1 USP30 ZNF101 ZNF204P ZNF319 ZNF639 ZNF792 ZNF8 ZNF8-ERVK3-1 ZNF862

Study: GSE138767
